# CRCGN011_HEPG2_24H:F04

Organism: Homo sapiens
Source: Harmonizome dataset Carcinogenome Chemical Perturbation Carcinogenicity Signatures
Set type: small molecule perturbation
Association: gene-small molecule perturbation associations by differential expression of gene following small molecule perturbation
Measurement: gene expression by L1000 assay

dichloroacetic-acid 5.13 um perturbation at 24 h in HEPG2 (Carcinogenome)

Increased expression (30):
- HERC6 (HECT and RLD domain containing E3 ubiquitin protein ligase family member 6)
- NOTCH1 (notch receptor 1)
- LCN2 (lipocalin 2)
- AGL (amylo-alpha-1,6-glucosidase and 4-alpha-glucanotransferase)
- MAP7 (microtubule associated protein 7)
- STK10 (serine/threonine kinase 10)
- IKBKE (inhibitor of nuclear factor kappa B kinase subunit epsilon)
- LOC122526780 (uncharacterized LOC122526780)
- TIAM1 (TIAM Rac1 associated GEF 1)
- GPER1 (G protein-coupled estrogen receptor 1)
- KLHL9 (kelch like family member 9)
- PIH1D1 (PIH1 domain containing 1)
- CDC45 (cell division cycle 45)
- DUSP11 (dual specificity phosphatase 11)
- RRAGA (Ras related GTP binding A)
- CHEK2 (checkpoint kinase 2)
- ADGRE5 (adhesion G protein-coupled receptor E5)
- PDLIM1 (PDZ and LIM domain 1)
- IQGAP1 (IQ motif containing GTPase activating protein 1)
- RRP12 (ribosomal RNA processing 12 homolog)
- ASPA (aspartoacylase)
- CHN1 (chimerin 1)
- CREG1 (cellular repressor of E1A stimulated genes 1)
- TLR4 (toll like receptor 4)
- SMARCD3 (SWI/SNF related BAF chromatin remodeling complex subunit D3)
- ADAT1 (adenosine deaminase tRNA specific 1)
- MAPKAPK5 (MAPK activated protein kinase 5)
- TLR3 (toll like receptor 3)
- DDX60 (DExD/H-box helicase 60)
- PLAT (plasminogen activator, tissue type)

Decreased expression (24):
- VAT1 (vesicle amine transport 1)
- UGDH (UDP-glucose 6-dehydrogenase)
- KDM3A (lysine demethylase 3A)
- IARS2 (isoleucyl-tRNA synthetase 2, mitochondrial)
- SCAND1 (SCAN domain containing 1)
- CDKN1B (cyclin dependent kinase inhibitor 1B)
- CCDC86 (coiled-coil domain containing 86)
- CD58 (CD58 molecule)
- GNAS (GNAS complex locus)
- HMGCS1 (3-hydroxy-3-methylglutaryl-CoA synthase 1)
- CCNB2 (cyclin B2)
- CDC25B (cell division cycle 25B)
- PCNA (proliferating cell nuclear antigen)
- RIT2 (Ras like without CAAX 2)
- ALDH7A1 (aldehyde dehydrogenase 7 family member A1)
- PTMS (parathymosin)
- ADI1 (acireductone dioxygenase 1)
- ASTN1 (astrotactin 1)
- ITGB1BP1 (integrin subunit beta 1 binding protein 1)
- PWP1 (PWP1 homolog, endonuclein)
- SASH1 (SAM and SH3 domain containing 1)
- RND2 (Rho family GTPase 2)
- ASIC1 (acid sensing ion channel subunit 1)
- C1QL1 (complement C1q like 1)
